Gene list: LJP005 MCF10A 3H-neratinib-0.37
Species: Homo sapiens
Database: Enrichr library LINCS L1000 Chem Pert
Set type: genes differentially expressed after treatment with a drug or compound
Resource: https://clue.io/

Up-regulated or higher (57):
- MAGEA3 (MAGE family member A3)
- CXCL12 (C-X-C motif chemokine ligand 12)
- PIR (pirin)
- PTGIS (prostaglandin I2 synthase)
- CD38 (CD38 molecule)
- IGKC (immunoglobulin kappa constant)
- PIK3C2B (phosphatidylinositol-4-phosphate 3-kinase catalytic subunit type 2 beta)
- LMCD1 (LIM and cysteine rich domains 1)
- JCHAIN (joining chain of multimeric IgA and IgM)
- GATA3 (GATA binding protein 3)
- FHL1 (four and a half LIM domains 1)
- IGHD (immunoglobulin heavy constant delta)
- DEPTOR (DEP domain containing MTOR interacting protein)
- WARS1 (tryptophanyl-tRNA synthetase 1)
- CHRDL1 (chordin like 1)
- IGLJ3 (immunoglobulin lambda joining 3)
- BLVRB (biliverdin reductase B)
- TXNIP (thioredoxin interacting protein)
- AEBP1 (AE binding protein 1)
- NUPR1 (nuclear protein 1, transcriptional regulator)
- PSAT1 (phosphoserine aminotransferase 1)
- KRT7 (keratin 7)
- GPNMB (glycoprotein nmb)
- SERPINA3 (serpin family A member 3)
- ADH1B (alcohol dehydrogenase 1B (class I), beta polypeptide)
- CHAC1 (ChaC glutathione specific gamma-glutamylcyclotransferase 1)
- TSC22D3 (TSC22 domain family member 3)
- COL6A3 (collagen type VI alpha 3 chain)
- AKR1C3 (aldo-keto reductase family 1 member C3)
- C1S (complement C1s)
- BEX1 (brain expressed X-linked 1)
- CTH (cystathionine gamma-lyase)
- ERAP2 (endoplasmic reticulum aminopeptidase 2)
- NEAT1 (nuclear paraspeckle assembly transcript 1)
- NEBL (nebulette)
- TNS1 (tensin 1)
- TGFBR3 (transforming growth factor beta receptor 3)
- LIMCH1 (LIM and calponin homology domains 1)
- COL1A2 (collagen type I alpha 2 chain)
- COL1A1 (collagen type I alpha 1 chain)
- ACKR3 (atypical chemokine receptor 3)
- TSPYL5 (TSPY like 5)
- PHGDH (phosphoglycerate dehydrogenase)
- NREP (neuronal regeneration related protein)
- IGL (immunoglobulin lambda locus)
- LGMN (legumain)
- FBN1 (fibrillin 1)
- PHYH (phytanoyl-CoA 2-hydroxylase)
- ASNS (asparagine synthetase (glutamine-hydrolyzing))
- PLAC8 (placenta associated 8)
- GUSBP11 (GUSB pseudogene 11)
- DEPP1 (DEPP autophagy regulator 1)
- CBS (cystathionine beta-synthase)
- CRYAB (crystallin alpha B)
- IGLL1 (immunoglobulin lambda like polypeptide 1)
- SYNE2 (spectrin repeat containing nuclear envelope protein 2)
- TMT1A (thiol methyltransferase 1A)

Down-regulated or lower (52):
ADORA2B AREG ARHGEF2 BAZ1A CCL20 CD200 CDC25A CTSH CXCL1 CXCL8 DUSP4 DUSP5 DUSP6 DUSP7 EGR1 EGR2 EREG F3 FAS FGFBP1 FJX1 FOSL1 FSCN1 FST GAL
GNA15 HBEGF HMGA2 IER2 IER3 KRT23 KYNU MAFF MIR22HG MMP9 MYC PHLDA1 PHLDA2 PLAT PLAU PLAUR RGCC SOX9 SPRY2 SPRY4 TGFA TMEM158 TMSB15A TOP1 TSPAN5
TUBB2A YRDC
